Organism: Homo sapiens
Source: Harmonizome dataset LINCS L1000 CMAP Signatures of Differentially Expressed Genes for Small Molecules
Set type: small molecule perturbation
Association: gene-small molecule associations by differential expression of gene following small molecule perturbation
Measurement: gene expression by L1000 assay

Increased expression (53):
NXN, ZFPM2, RGCC, IGL, SIRPA, CHAC1, FUT1, NOX4, DEPP1, P3H2, PEG10, XIST, HSPA6, DCHS1, CPE, FN1, HLA-DQB1, MEIS2, DIPK1A, PELI1, PRUNE2, CXCR4, ABCF1, LPAR6, TFAP2A,
TRIM13, LYN, MPZL2, CD44, SLC27A3, 1060P11.3, IPO13, HOXD1, SGK1, IFI16, ARID1A, NELL2, CEACAM1, VTCN1, CRABP2, CLEC2B, MAOA, SHB, SOX11, NVL, KCTD12, ZNF395, CD24, CCR2, GJA1,
GSTA1, CTNND1, JAG1

Decreased expression (36):
- ACTA2 (actin alpha 2, smooth muscle)
- ADGRG2 (adhesion G protein-coupled receptor G2)
- AGR2 (anterior gradient 2, protein disulphide isomerase family member)
- AMFR (autocrine motility factor receptor)
- ANXA6 (annexin A6)
- ASAH1 (N-acylsphingosine amidohydrolase 1)
- ATP6V1D (ATPase H+ transporting V1 subunit D)
- CASP7 (caspase 7)
- CCL18 (C-C motif chemokine ligand 18)
- CD59 (CD59 molecule (CD59 blood group))
- CDC20 (cell division cycle 20)
- COMP (cartilage oligomeric matrix protein)
- CRIP1 (cysteine rich protein 1)
- CRISPLD2 (cysteine rich secretory protein LCCL domain containing 2)
- DIO2 (iodothyronine deiodinase 2)
- DKK1 (dickkopf Wnt signaling pathway inhibitor 1)
- EGR3 (early growth response 3)
- EIF2S3 (eukaryotic translation initiation factor 2 subunit gamma)
- ERBB3 (erb-b2 receptor tyrosine kinase 3)
- FBXL12 (F-box and leucine rich repeat protein 12)
- FGFR3 (fibroblast growth factor receptor 3)
- FOLR1 (folate receptor alpha)
- GLTP (glycolipid transfer protein)
- GOLIM4 (golgi integral membrane protein 4)
- HNRNPL (heterogeneous nuclear ribonucleoprotein L)
- HOXC6 (homeobox C6)
- PCOLCE2 (procollagen C-endopeptidase enhancer 2)
- PROM1 (prominin 1)
- PRR7 (proline rich 7, synaptic)
- RCAN1 (regulator of calcineurin 1)
- RELB (RELB proto-oncogene, NF-kB subunit)
- RRAGD (Ras related GTP binding D)
- SRSF6 (serine and arginine rich splicing factor 6)
- TOMM34 (translocase of outer mitochondrial membrane 34)
- TSPAN8 (tetraspanin 8)
- ZIC1 (Zic family zinc finger 1)

Set: BRD-A61470182_N-FORMYLMETHIONYLALANINE_A549_24.0_h_10.0_um
